Set: BB-86-UL91_10uM
Species: Homo sapiens
Database: Harmonizome dataset NIBR DRUG-seq U2OS MoA Box Gene Expression Profiles
Description: Dose=10uM, 2-(5-(3,8-diazabicyclo[3.2.1]octane-3-carbonyl)pyridin-2-ylamino)-7-cyclopentyl-N,N-dimethyl-7H-pyrrolo[2,3-d]pyrimidine-6-carboxamide, CDK4 Inhibitors targeting CDK4 (Novartis, 53378674)
Link: https://pubchem.ncbi.nlm.nih.gov/compound/53378674
Set type: drug perturbation
Association: gene-drug perturbation associations by differential expression of gene following drug perturbation
Measurement: gene expression by RNA-seq

Increased expression (186):
RPL31, KISS1, CRYAB, S100A6, COX7C, APRT, CLPTM1L, HRNR, SERPINE1, TIMP1, C19orf33, MYL2, TGM2, CCND2, KRT17, CD63, MORF4L2, NNMT, IFITM3, MFGE8, MVP, RPL23, IFI27L2, ARPC1B, MXD4,
SLC33A2, RPL15, RPL13A, RPL3, FAU, CSNK1E, CCND1, CLU, ITM2C, GUK1, KRT81, RABAC1, RPLP2, SYTL3, S100A11, MFAP5, IL18, MAGED2, SELENOM, KRT18, RPS15A, ZNHIT1, ITGA3, SSR4, ALPL,
RPS7, MYL12B, RPS18, MIMS2, PMEPA1, SCARA3, M6PR, CTSB, HDAC5, TNNI3, RPL19, RHOC, FRMD6, BLVRB, ISG15, PTP4A3, NPDC1, RPL10A, MPG, C6orf15, RBP1, DNPH1, RPL28, FES, TSPO,
POLD4, UROD, CCN2, OST4, CHURC1-FNTB, RPL18A, PCSK1N, PPIB, CD59, OCIAD2, GRINA, FIS1, RNF181, RPL27A, CIB1, COX5B, MFAP2, TRIP6, MYEOV, YIF1A, S100A2, SPANXB1, DNPEP, LARP6, P3H1,
MYL12A, LRRC8A, MT2A, PPP1R14B, HERPUD2, SHC1, DNAH10, YIF1B, SH3BGRL3, TSTD1, MSRB2, TMED4, SUN3, TMEM45A, RPS3A, NME3, AGTRAP, SLC39A13, RPL30, SEC61B, GOLT1A, S100A9, RPS19, RPL38, KRT8,
SH2D5, VPS28, YBX1, ANO2, TPT1, TNNT2, HEBP2, RPL7A, CSDC2, SERPINH1, GLIPR1, SCRN2, LAMTOR1, SYNGR2, RPL37, UQCR11, MAGED1, ITPA, RPL26, RPS10, GSN, C1orf198, ITGB5, PFDN5, ABHD14A-ACY1,
RPSA, COX4I1, BAX, RPS8, SCAND1, SURF4, IFITM2, FAAP20, SFXN3, COXFA4, A1BG, CATSPER1, CITED2, SERF2, RHOT2, ETHE1, IDH3G, YWHAB, PTRHD1, RPS24, DPM3, DMKN, TMEM219, SERINC2, LRP10,
UBXN6, RPS9, KLK6, TM4SF1, PKIG, C1orf53, RNF187, RPS11, SSC4D, TAX1BP3, PIK3IP1

Decreased expression (272):
RRM2, DHRS2, CENPM, CDCA3, CDC20, TUBB4B, TUBA1B, TK1, BIRC5, AURKB, MYBL2, PCLAF, CDCA5, UBE2C, MCM7, MKI67, TYMS, DTYMK, TOP2A, MCM3, TUBA3C, HSPA1A, KIF2C, SIVA1, HJURP,
TACC3, GINS2, CDT1, SACK1D, TUBB, HMGB2, PLK1, DNMT1, FEN1, CCNB1, TCF19, GTSE1, CDCA8, KIF22, TROAP, CENPF, TUBA1C, HIRIP3, SNRPB, MCM4, FANCA, SAFB, TRIM28, WDR76, TFDP1,
PKMYT1, TUBG1, PTTG1, STMN1, PPM1G, PIMREG, DNAJC9, HNRNPD, NCAPH2, ESPL1, FOXM1, KIF18B, CCT7, KIFC1, HNRNPAB, UPP1, RECQL4, E2F1, CDK1, ZWINT, CENPA, TMSB15B, CDKN3, CDCA4, SPC24,
PDZD2, SMCHD1, ENO1, JPT1, TPX2, FUS, TPI1, SAC3D1, CKS1B, TUBB2B, CCNF, PRPF19, CKAP2L, SKA1, SPAG5, GTF3C5, FANCD2, AURKA, PIF1, DEK, SHCBP1, PSRC1, PRC1, MELK, LMNB1,
ELAVL1, SUPT16H, MTFR2, BUB1B, PHF19, TEDC2, FANCE, SNRPA, ENO2, DNAJC5, MCM5, PSMD8, PMM1, TICRR, HSPD1, DTL, NOP56, PSMC3IP, ASF1B, RANBP1, CENPN, LRR1, TRMU, WDR62, SSRP1,
CENPO, EIF3B, KIF23, PBK, KCNJ3, RBM14-RBM4, UBE2T, MXD3, NCAPD2, KIF20A, CLSPN, RAD54L, DLGAP5, BOP1, BUD31, GJD3, POP7, RANGAP1, SUV39H1, PRR11, FAM110A, TTF2, HAUS8, KEAP1, POC1A,
BCL2L12, ANLN, SAE1, CDC25B, POLA2, SLC1A5, ANP32B, KPNA2, XPO1, CENPX, TMEM109, TRAIP, CSE1L, MEA1, UBALD2, PHGDH, TEDC1, CARHSP1, STIP1, DCTPP1, NCAPH, DHX30, CCNE1, PARP1, DNAJA1,
TMPO, ILF3, C1QL1, PRPF8, RRM1, KIF4A, DDX39A, PARP2, LOC112694756, MTHFD2, CNOT1, CCNB2, KPNB1, SUN2, PSMC3, CDC45, SNRNP70, SLC25A21, GALNT14, FARSA, CDKN2C, PCBP1, FANCI, THOC6, POLR1A,
SNRNP25, PAQR4, CKAP5, MEPCE, ATAD3B, XRCC6, NSD2, POLR3K, NAP1L4, PCNA, FKBP4, CCNA2, GRK6, LMNB2, SNX5, SNRNP200, PIM3, NRM, NOC2L, TRIP13, RNF26, COMMD4, IQCC, EIF6, MND1,
CEP76, MAD2L2, POLR2J, PFKP, LRIG1, SLC25A10, RRP7A, SPATA33, USP39, SF3B3, RFC2, HSPA1B, CDCA2, TIPIN, STARD8, NUP62, EIF4A3, KNSTRN, POTEF, CCNI, SPC25, GEMIN4, MGME1, CEP131, CHTF18,
UBE2S, LAS1L, RAD23A, EIF3C, ILF2, PTMA, PKN3, TANK, AP1M1, PRIM2, RHNO1, SAPCD2, NUDC, DNAJB1, EMP2, TOMM40, MRM2, UBE2I, TMEM97, IMP4, HNRNPA2B1, HSP90AB1
